Organism: Homo sapiens
Source: Enrichr library LINCS L1000 Chem Pert Consensus Sigs
Set type: genes differentially expressed after treatment with a drug or compound
Resource: https://maayanlab.cloud/sigcom-lincs/#/Download

Up-regulated or higher (247):
ABCC1, ABCC4, ACTA1, ADAM12, ADAMTS5, ADCY2, ADH1B, ADIPOQ, AK1, AKR1B1, AKR1C1, AKR1C2, AKR1C3, ALDH3B2, ALDOA, ALPL, ANPEP, ANXA3, AOPEP, APOB, APOBEC3A, APOH, AQP3, ARG1, ASPN,
ATG2A, ATP6V0D1, AZGP1, B4GALT5, BAD, BAG3, BBOX1, BCL2A1, BEX3, BICC1, BIN1, BPI, CALML4, CAMP, CCN3, CD36, CD74, CDC42EP3, CDCA4, CDK4, CEACAM1, CEACAM8, CHI3L1, CKAP4, CLC,
CLGN, CNOT7, COL14A1, COL4A5, COL5A1, CORO2A, CRISP3, CRYAB, CUL4A, CXADR, CXCL1, CXCL6, CXCL8, CYP1B1, CYP2A6, CYP4B1, CYTL1, DAB2, DCLK1, DDR2, DDX21, DEFA4, DLK1, DNAJB9, DNAJC10,
DUSP2, DYNC1LI2, ECPAS, EGFL6, ELP1, EML4, FABP4, FBN2, FBP1, FCER1A, FCN1, FHOD3, FKBP11, FMO1, FNDC3B, FRZB, FZD7, G0S2, GABRP, GALNT12, GDF15, GLA, GMDS, GOLM1, GPC3,
GSTA1, GULP1, HERC5, HERC6, HERPUD1, HEY1, HMG20B, HMOX1, HPGD, HSPA1A, HSPA6, HSPA8, HSPA9, HSPH1, IFI44, IFI44L, IFI6, IFIT1, IFIT3, IFRD1, IGF1, INHBE, ITGA6, ITGAM, JCHAIN,
JMJD6, KDM5D, KLHL21, KRT14, KRT17, KRT5, LAPTM4B, LGALS3BP, LHFPL2, LONP1, LOX, LSP1, LTBP3, LTF, MAF, MAGEA3, MAGEA6, MBP, MCOLN1, MEST, MFAP2, MFAP3L, MIA, MMP1, MMP10,
MMP8, MORC4, MSMB, MSRB1, MUC5AC, MX1, MX2, MXI1, MYBPC1, MYL2, MYOT, MYOZ2, NANS, NES, NFATC3, NINJ1, NQO2, NR1D2, NR2F6, NTRK2, OAS2, ODC1, OGN, OLFM4, ORM1,
P3H2, PDZD8, PDZRN3, PFN2, PIEZO2, PIK3CA, PLPP2, PLSCR3, PLXNC1, POGLUT2, PPIB, PPIF, PRG2, PRTN3, PRUNE2, PSAT1, PSMD2, PTH2R, PTHLH, PUF60, RAB5IF, RAI14, RBP4, RELN, RGS3,
RPS4Y1, RSAD2, RUNX3, SCGB1A1, SCGB1D2, SERPINA7, SERPINB4, SERPINB5, SERPINH1, SFRP1, SIX2, SLC25A46, SLC38A1, SLC6A8, SLIT2, SLPI, SMAD1, SNCA, SPART, SPATS2, SPG21, SPHK1, SRGN, STK10, STX3,
SUPV3L1, SYNC, SYNM, TCN1, TEX10, TGFBR2, THBS4, TMC5, TMEM45A, TNC, TNIK, TNNC1, TNNI2, TP63, TTN, TWIST1, UCHL1, VTCN1, WIPI1, WNT5A, ZBTB20, ZMYND8

Down-regulated or lower (244):
ACOX2, ACSF2, ACTA2, ADA, ADA2, ADAMTS1, ADAP1, ADIRF, AEBP1, AGR2, ALDH3A2, ANXA1, AOC1, APOLD1, AREG, ARHGAP44, ARID5B, ATP6AP2, BATF3, BDH2, BIK, BLVRB, CACNG4, CALCOCO2, CAPG,
CARHSP1, CASP2, CAV1, CCN5, CCNG2, CD3D, CD46, CD81, CD9, CD99, CDC20, CDH1, CDK6, CDT1, CHL1, CHN1, CHN2, CHST2, CLDND1, CLEC11A, CLMN, CLU, CNR1, COCH, COMMD8,
COX17, CRIP1, CRYBG1, CSPG5, CSRP1, CST3, CTNNB1, CTNND2, CTSB, CTSZ, DBI, DEPP1, DIRAS3, DSTN, ECM1, EIF2S3, ELOVL1, EMP1, EMP2, ENOPH1, EPN2, EPS8, ERGIC2, ERLIN2, ESR1,
EZR, F13A1, F3, FAM107A, FAM3C, FEZ2, FGL2, FIG4, FIS1, FNBP1, FOSB, FUCA1, FXYD3, GATA6, GATM, GLUL, GM2A, GPM6A, GPRC5A, GSTM3, GTF2H5, HBB, HMGB2, HMGCS1, HMGN3,
HNRNPL, HPRT1, HSD11B1, IFITM1, IGFBP2, IGFBP5, INSIG1, ITGAV, JPT1, KCNJ16, KIAA0040, KIFAP3, LEF1, LGALS1, LGALS3, LMO2, LMO3, LRRFIP1, LSM2, LSM5, MARCKSL1, MAT2A, MCM6, MGP, MGST3,
MMP11, MNAT1, MPP1, MRPL24, MSMO1, MSN, MT1E, MT1F, MT1G, MT1H, MT1M, MT2A, MTMR11, MXRA5, MYOF, NBL1, NBPF10, NDRG1, NDUFA3, NDUFB1, NDUFB4, NEK7, NKX2-2, NRN1, NT5E,
OLIG2, OMG, OPN3, PALLD, PCDH9, PCMTD2, PCP4, PEG3, PELI2, PHLDA1, PIGP, PIK3C2B, PLPBP, PLXNB2, POLG2, PRKAR2B, PRSS3, PTGDS, PTK2, PTTG1, RAB25, RAB33A, RAB4A, RAD21, RAMP1,
RAPGEF3, RAPGEF5, RASGRP1, RASSF2, RGS5, RNASE1, RNASE6, RNASET2, RND1, RNH1, RPIA, S100A10, S100A14, S100A8, SATB2, SELENOW, SERPINB1, SERPINB2, SERPINF1, SERPING1, SFTPA2, SFTPB, SH3YL1, SHTN1, SLC19A2,
SLC1A3, SLC24A3, SLC39A8, SLC6A1, SMC1A, SMPDL3A, SNX10, SNX11, SPARCL1, SPRY1, ST3GAL5, ST6GALNAC2, SULF1, SUV39H1, TACC1, TAGLN2, TENT5A, TFPI, TGIF1, TIMP1, TIPARP, TM9SF3, TMEM100, TMEM106C, TMEM176A,
TMEM176B, TNFAIP3, TOX, TPGS2, TSC22D3, TSPAN4, TSPAN7, TUBB6, TWF1, UBA1, UBE2E1, VAMP5, VPS28, WASF1, WDR7, WEE1, ZBED2, ZBTB10, ZFP36L2

Gene list: Olvanil
